Gene set: LJP005 HEPG2 24H-mitoxantrone-0.37
Species: Homo sapiens
Database: Enrichr library LINCS L1000 Chem Pert
Set type: genes differentially expressed after treatment with a drug or compound
Resource: https://clue.io/

Up-regulated or higher (142):
ABCC3, ABCG1, ACTA2, ADGRG1, AKAP8L, ALDH1A3, ALDH3A1, ALDH3B1, AMIGO2, ANXA3, ATF3, ATP1B1, BCL2L1, BHLHE41, BLCAP, BTG1, CCNG2, CD55, CD59, CDA, CDKN1A, CEACAM6, CLGN, COL9A2, CRISPLD2,
CTSA, CTSB, CXCL13, DDB2, DEFB1, DSP, DUSP1, DUSP14, DUSP5, DUSP6, EGR1, EPS8L2, FAM50A, FAS, FDXR, FOSL2, G0S2, GOLGA8A, GOLGA8B, GOLM1, GPC1, GRN, GSN, GULP1, H2AC6,
H2BC12, H2BC21, H2BC5, HDGFL3, HTATIP2, ID2, IDS, IER3, IER5, IFI27, IGFBP3, INHBA, INPP1, IRS1, ISG15, ITGA3, ITGAM, ITGAV, JAG1, JUNB, KLHL9, KRT17, KRT18, KRT23, KRT6A,
LAMA3, LAMB3, LAMC2, LIF, LRP10, MAF, MAN2B1, MEIS1, MICALL1, MIR22HG, MVP, N4BP2L2, NCF2, NEFH, OPTN, PALLD, PDGFC, PERP, PHLDA2, PHLDA3, PLCB4, PLXNB2, PMEPA1, PNMA1, POLD4,
PSCA, QPCT, RBKS, RHOF, RND3, RPS27L, RPS6KA1, S100A11, S100A2, SAT1, SCPEP1, SEMA3C, SERINC3, SERPINB1, SERPINB5, SERPINE1, SFN, SLC39A6, SLC67A1, SMAD3, SNAI2, SOX9, SPATA20, STOM, STXBP2,
TCTA, TENT5A, TGM2, TIGAR, TIMP1, TM4SF1, TMPRSS2, TNFRSF10B, TNFRSF12A, TOB1, TP53I3, TRIM29, TWF2, UBL3, VAMP8, YPEL5, ZMAT3

Down-regulated or lower (188):
ADD3, ADH1B, AGT, AK4, ANP32E, AQP1, ASF1B, ASNS, ASPM, ASRGL1, AURKA, AURKB, AUTS2, BEX1, BIRC5, BRCA1, BUB1, CCNA2, CCNB2, CDC20, CDC25A, CDC25B, CDC6, CDCA3, CDCA4,
CDCA8, CDK1, CDKN3, CDT1, CENPA, CENPF, CENPN, CENPU, CEP55, CHEK1, CHEK2, CIT, CKS1B, CXCL12, DBF4, DCK, DCN, DEPDC1, DHFR, DLGAP5, DNMT3B, DPT, DSCC1, DTL, EBP,
ECT2, EIF4EBP1, ENPP2, ESPL1, EXO1, EZH2, FABP5, FABP7, FANCG, FANCI, FBXO5, FEN1, FHL1, FOXM1, GAL, GGCT, GINS1, GINS2, GINS3, GLDC, GTSE1, H4C3, HADH, HBB, HJURP,
HMGB2, HMGB3, HMGCS1, HMMR, HNRNPA3, HSPA14, IFRD2, IMPA2, JCHAIN, KIF11, KIF15, KIF18B, KIF20A, KIF23, KIF4A, KPNA2, LBR, LMNB1, LPL, LSM6, LTF, MAD2L1, MCAM, MCM10, MCM2,
MCM3, MCM4, MCM5, MCM6, MCM7, MELK, MIS18A, MKI67, MSH6, MYBL1, MYBL2, NBN, NCAPG, NCAPG2, NCAPH, NDC80, NEIL3, NEK2, NPY1R, NRGN, NTS, NUCKS1, NUP107, NUSAP1, OIP5,
ORC6, PBK, PCLAF, PHGDH, PKMYT1, PLK1, PLK4, POLD2, PRC1, PRIM1, PSAT1, PSIP1, PSMG1, PTTG1, PYCR1, QKI, RACGAP1, RAD51, RAD51AP1, RAD54B, RFC2, RFC3, RFC4, RFC5, RHOBTB3,
RIDA, RNASEH2A, RRM1, RRM2, SAP30, SFRP1, SHCBP1, SKA1, SKP2, SLC29A1, SMC4, SNRPA, SPC25, SPP1, SRSF3, STMN1, SUV39H1, TACC3, TDP1, TK1, TMEM47, TMEM97, TMPO, TNC, TNNT1,
TOP2A, TPX2, TRIP13, TTK, TUBB, UBE2C, UNG, USP1, VCAN, VRK1, YKT6, YWHAE, ZWINT
